Gene list: CPC019 HA1E 6H-BRD-K77480336-10.0
Species: Homo sapiens
Database: Enrichr library LINCS L1000 Chem Pert
Set type: genes differentially expressed after treatment with a drug or compound
Resource: https://clue.io/

Up-regulated or higher (49):
AAK1, ACD, ACO2, ACTB, ADCY9, AGER, AMT, AMZ2, APOE, ARPC2, ATN1, BCKDK, BCL10, BHLHE40, BMP10, BMP3, CAPN1, CDKN1B, COLGALT2, DKFZP434A062, DSG2, ESR1, GUF1, HDAC6, JAK1,
KAZN, KCND3, MACF1, MARS1, MBNL1, NOTCH1, NPEPL1, NR0B1, NR0B2, NR4A3, NRF1, PCM1, PLEKHH3, PMP22, PPP1CA, PTK2B, REEP4, RPA1, SMC1A, SOX11, TANK, TDRD3, TGM1, ZNF821

Down-regulated or lower (47):
- P2RY13 (purinergic receptor P2Y13)
- CDH4 (cadherin 4)
- ZNF84 (zinc finger protein 84)
- ZNHIT2 (zinc finger HIT-type containing 2)
- RENBP (renin binding protein)
- GRB10 (growth factor receptor bound protein 10)
- ACOX1 (acyl-CoA oxidase 1)
- CCDC181 (coiled-coil domain containing 181)
- MTFR1 (mitochondrial fission regulator 1)
- DNAJC9 (DnaJ heat shock protein family (Hsp40) member C9)
- ZSCAN16 (zinc finger and SCAN domain containing 16)
- ZNHIT1 (zinc finger HIT-type containing 1)
- ZZEF1 (zinc finger ZZ-type and EF-hand domain containing 1)
- CACNA1I (calcium voltage-gated channel subunit alpha1 I)
- XBP1 (X-box binding protein 1)
- BCAT1 (branched chain amino acid transaminase 1)
- ZNF79 (zinc finger protein 79)
- ZPBP (zona pellucida binding protein)
- CREBBP (CREB binding lysine acetyltransferase)
- BAHCC1 (BAH domain and coiled-coil containing 1)
- ATP2B4 (ATPase plasma membrane Ca2+ transporting 4)
- IGF2BP2 (insulin like growth factor 2 mRNA binding protein 2)
- ZRSR2 (zinc finger CCCH-type, RNA binding motif and serine/arginine rich 2)
- ZNF783 (zinc finger protein 783)
- ZSCAN12 (zinc finger and SCAN domain containing 12)
- ZYX (zyxin)
- ZNHIT3 (zinc finger HIT-type containing 3)
- ZNRF4 (zinc and ring finger 4)
- RAC2 (Rac family small GTPase 2)
- PSMD9 (proteasome 26S subunit, non-ATPase 9)
- AKAP13 (A-kinase anchoring protein 13)
- RNH1 (ribonuclease/angiogenin inhibitor 1)
- ZNF839 (zinc finger protein 839)
- RPP38 (ribonuclease P/MRP subunit p38)
- ECE2 (endothelin converting enzyme 2)
- CLINT1 (clathrin interactor 1)
- ZP2 (zona pellucida glycoprotein 2)
- ZNF93 (zinc finger protein 93)
- AKR1C1 (aldo-keto reductase family 1 member C1)
- POLR1HASP (POLR1H antisense, pseudogene)
- ZNF787 (zinc finger protein 787)
- PTPN1 (protein tyrosine phosphatase non-receptor type 1)
- SLC5A6 (solute carrier family 5 member 6)
- CYP2A6 (cytochrome P450 family 2 subfamily A member 6)
- BYSL (bystin like)
- CDKL3 (cyclin dependent kinase like 3)
- ZNHIT6 (zinc finger HIT-type containing 6)
